Gene set: BRD-K69471644
Species: Homo sapiens
Database: Harmonizome dataset LINCS L1000 CMAP Chemical Perturbation Consensus Signatures
Set type: small molecule perturbation
Association: gene-small molecule associations by differential expression of gene following small molecule perturbation
Measurement: gene expression by L1000 assay

Increased expression (246):
ADAMTS2, KRT12, MUC1, TRO, PBX2P1, PTPRU, TMC7, EPCAM, PIWIL2, ZNF132, KCNH1, ST3GAL1, VGLL1, NKX3-1, RING1, ELN, ADGRL1, PRRX2, LRP1, KAZALD1, KRTAP1-1, EVA1B, PDLIM7, KRT14, YWHAZ,
UXS1, PTGER1, ITGA5, ANXA11, PCOLCE, SMTN, CHRD, IBSP, ALPL, BARX1, KCTD17, CNGA1, RAB25, CTPS1, CLCF1, CCNE1, KRT19, ADAMTSL2, DDX21, FXYD7, SLC1A5, TSSK1B, FGR, NOTCH3, RNF17,
MROH7, NME8, ZNF821, DMP1, NCR1, KCNQ4, GABRR1, PSEN2, MFAP2, P2RX6, SEC14L1P1, DUOX1, GREM2, BYSL, HSPB7, G6PC3, SEMA6B, OLFML3, STOML1, RNF24, GPX7, CRHR1, LAMB2, MEPE, TUBA3D,
SAGE1, CLIC3, TBKBP1, RS1, NEFH, TRAPPC14, PRF1, KRT17, LTBP4, PJA1, COL9A2, C11orf21, LINC01565, MAP2K3, TPTE, ALDH1A3, PYGO1, PANK2, HTR5A, RHOD, DLX4, IRGC, FRAS1, DMRT1, NPTXR,
EFS, PDE11A, DGKA, FBLN1, CUL7, GABRA3, ARTN, YJU2B, PPP1R2C, LCAT, USP5, TRPV4, BFSP1, PDGFB, KIR2DL1, SLPI, DAGLA, HAS2, IGF2BP2, HK1, CFD, DUSP2, VWA1, UTS2, PHLDA2,
PXDC1, IDUA, CTDNEP1, TMPRSS2, C1orf216, WNT11, GBA1LP, CD7, RIPOR1, HOXB8, GADD45A, C5AR2, SOAT2, SHH, PRKD1, AMHR2, RASAL2, KCTD15, COL6A2, TP73, TRMT9B, KCNK2, LIF, VOPP1, OAZ3,
CRYBA4, MMP19, CRISPLD2, WDR77, FGF18, CRIP1, FEZ1, CHD3, GPR161, OR2H2, SLC38A7, RARA, FNDC8, CRX, NGF, TRIP10, PXN, LRP3, GTPBP2, MPRIP, SERPINE1, KIR3DL1, SENP3, IGF2-AS, SCMH1,
PXDN, NRXN2, UPK1B, OTUD7B, CAMSAP2, KCNB2, HCN2, ALPP, ATP9B, PDHA2, DENND5B, UPK2, STEAP1B, ADAM29, TMEM121, ZNF804A, GAST, ENAH, ACAN, MAP3K3, GRK1, PDE1B, EFHC1, TRAPPC8, SLC6A11,
LCN1, ELOVL6, PKLR, SCN5A, EML3, EXOSC7, LPO, KDM6B, TOM1, URB1, THNSL1, ADCY1, GZMH, TLX3, CCDC134, HGFAC, CARM1, TCEA2, PCDHGB4, DCTN1, PPRC1, ATPAF2, VAX2, RARG, FOSL1,
KLK2, CACNA1C, COL11A2, APOBEC3C, AFAP1, PSME3, COL5A1, PRR4, TEX261, PLEKHA6, CCAR2, DHX34, MLN, NBR2, TOE1, KRI1, SHANK1, PPP6R2, TRH, NCBP3, CASS4

Decreased expression (185):
BDH1, HSP90B2P, ITGB5, FOXN2, FLT4, STK25, CBR1, CSNK1A1, ASF1A, CSF1R, IFIH1, CEP350, USP18, NDUFA1, APOBEC1, ARL6IP5, ARHGEF5, DCTN4, TBC1D31, SP100, RAP2A, SAMSN1, MS4A6A, SLCO2B1, CLEC2B,
ZDHHC11, TNFSF10, SCP2, ZNF277, RHOH, MBNL2, PCLAF, TOM1L1, ENTPD1, IFIT3, CCR2, ERCC4, DDIT3, MELK, NCK1, PTEN, TFAM, SYF2, CD86, CCR1, KIF20A, MOSPD2, NTSR2, FUZ, ZNF75D,
AIF1, CD14, EAF2, ASNSD1, EVI2A, OGG1, MFF, PSMC2, IFIT1, DR1, ZNF250, TNFAIP8, SEPTIN2, PMAIP1, EDEM2, IFNGR1, CTAGE9, CAMLG, H2BC3, RNF139, PARP2, FMR1, OAS1, MEFV, ELF1,
ERCC6L, GLE1, CD163, KIF3A, COX7B, ZBTB1, PLCH1, CEP15, RPS6KA5, RC3H2, PLEK, FGD6, HMGB3, PEX1, RIN2, PSG7, HHEX, PIN4, PPP2R5E, TDRD7, RNGTT, CUL3, RAB38, PLA2G4C, TBC1D12,
MOB4, PNMA8A, ACYP1, RB1, RSAD2, ZNF224, EDEM1, RNF185, CDC27, NIPBL, NDUFB8, MRPS22, MAX, LMO2, FOXN3, PSMA3, ZNF148, C3AR1, NDUFA10, NUSAP1, TRIM66, ANKHD1, CLK4, TSPAN12, BORA,
SMG8, EFNB2, IL33, PPP4R3A, TBC1D4, CXCL10, NUP62, OR2S2, DHX40, LRRC14, ABHD17B, SNRPF, WDFY3, LIMD1, NDUFB3, ASPM, CEP162, SPTLC2, EGLN1, DARS2, CGA, SLC45A2, PAX8, PSG4, CNOT8,
MTF2, DEPDC1, KIF5B, TPX2, CASP1, ICOS, MCUB, PRDX1, RPGR, RALA, PAQR6, MFHAS1, SMAD5, UIMC1, MNDA, ZSCAN32, BMX, FARP2, PRPF18, TBXT, BCL2L14, FCGR2A, ACAT1, TMEM260, BBX,
MICU2, CYB5R4, EOLA2, ARHGEF6, TREM2, CHMP2A, CCDC28A, RIMBP2, ARMC8, ISCA1
